Organism: Homo sapiens
Source: Harmonizome dataset LINCS L1000 CMAP Signatures of Differentially Expressed Genes for Small Molecules
Set type: small molecule perturbation
Association: gene-small molecule associations by differential expression of gene following small molecule perturbation
Measurement: gene expression by L1000 assay

Increased expression (51):
- 1060P11.3
- ADAMTS1 (ADAM metallopeptidase with thrombospondin type 1 motif 1)
- ADH1B (alcohol dehydrogenase 1B (class I), beta polypeptide)
- ALOX5AP (arachidonate 5-lipoxygenase activating protein)
- ANK3 (ankyrin 3)
- ATP9A (ATPase phospholipid transporting 9A)
- BST2 (bone marrow stromal cell antigen 2)
- C2CD2 (C2 calcium dependent domain containing 2)
- CALD1 (caldesmon 1)
- CCN2 (cellular communication network factor 2)
- CD55 (CD55 molecule (Cromer blood group))
- CEBPA (CCAAT enhancer binding protein alpha)
- CES1 (carboxylesterase 1)
- CSRP1 (cysteine and glycine rich protein 1)
- CTSL (cathepsin L)
- DCN (decorin)
- GAS1 (growth arrest specific 1)
- GHR (growth hormone receptor)
- GULP1 (GULP PTB domain containing engulfment adaptor 1)
- HERC6 (HECT and RLD domain containing E3 ubiquitin protein ligase family member 6)
- HSD17B11 (hydroxysteroid 17-beta dehydrogenase 11)
- ID4 (inhibitor of DNA binding 4)
- IFI6 (interferon alpha inducible protein 6)
- IGHM (immunoglobulin heavy constant mu)
- IL1R1 (interleukin 1 receptor type 1)
- IRS1 (insulin receptor substrate 1)
- ISG15 (ISG15 ubiquitin like modifier)
- LGR4 (leucine rich repeat containing G protein-coupled receptor 4)
- LHFPL6 (LHFPL tetraspan subfamily member 6)
- LYPD1 (LY6/PLAUR domain containing 1)
- MAOA (monoamine oxidase A)
- MAP3K4 (mitogen-activated protein kinase kinase kinase 4)
- MTUS1 (microtubule associated scaffold protein 1)
- NYNRIN (NYN domain and retroviral integrase containing)
- PALLD (palladin, cytoskeletal associated protein)
- PBX1 (PBX homeobox 1)
- PLA2G2A (phospholipase A2 group IIA)
- PLCB4 (phospholipase C beta 4)
- PRKX (protein kinase cAMP-dependent X-linked catalytic subunit)
- PTGIS (prostaglandin I2 synthase)
- PTK2B (protein tyrosine kinase 2 beta)
- RGS16 (regulator of G protein signaling 16)
- SERPING1 (serpin family G member 1)
- SLC26A2 (solute carrier family 26 member 2)
- SQSTM1 (sequestosome 1)
- ST6GALNAC5 (ST6 N-acetylgalactosaminide alpha-2,6-sialyltransferase 5)
- SULF1 (sulfatase 1)
- SYT1 (synaptotagmin 1)
- THBS4 (thrombospondin 4)
- TNFSF10 (TNF superfamily member 10)
- WASL (WASP like actin nucleation promoting factor)

Decreased expression (51):
- DCK (deoxycytidine kinase)
- TYMS (thymidylate synthetase)
- SPAG4 (sperm associated antigen 4)
- MYBL1 (MYB proto-oncogene like 1)
- COXFA4L2 (cytochrome c oxidase hypoxia associated subunit FA4L2)
- ENO1 (enolase 1)
- PELI1 (pellino E3 ubiquitin protein ligase 1)
- PGK1 (phosphoglycerate kinase 1)
- CSTA (cystatin A)
- CA2 (carbonic anhydrase 2)
- GABRP (gamma-aminobutyric acid type A receptor subunit pi)
- KRT14 (keratin 14)
- YBX1 (Y-box binding protein 1)
- DLK1 (delta like non-canonical Notch ligand 1)
- PSAT1 (phosphoserine aminotransferase 1)
- UBE2C (ubiquitin conjugating enzyme E2 C)
- NPM1 (nucleophosmin 1)
- HSPD1 (heat shock protein family D (Hsp60) member 1)
- ALDOC (aldolase, fructose-bisphosphate C)
- PHGDH (phosphoglycerate dehydrogenase)
- SPINK5 (serine peptidase inhibitor Kazal type 5)
- MTHFD2 (methylenetetrahydrofolate dehydrogenase (NADP+ dependent) 2, methenyltetrahydrofolate cyclohydrolase)
- TGFA (transforming growth factor alpha)
- NFIL3 (nuclear factor, interleukin 3 regulated)
- VDAC1 (voltage dependent anion channel 1)
- CDC20 (cell division cycle 20)
- FRZB (frizzled related protein)
- HSPA8 (heat shock protein family A (Hsp70) member 8)
- CCT2 (chaperonin containing TCP1 subunit 2)
- KRT5 (keratin 5)
- NOL3 (nucleolar protein 3)
- C6orf62 (chromosome 6 open reading frame 62)
- BNIP3 (BCL2 interacting protein 3)
- KPNA2 (karyopherin subunit alpha 2)
- PRDX2 (peroxiredoxin 2)
- HSP90AB1 (heat shock protein 90 alpha family class B member 1)
- SLC6A8 (solute carrier family 6 member 8)
- TUBB2A (tubulin beta 2A class IIa)
- PDZK1 (PDZ domain containing 1)
- TMEM45A (transmembrane protein 45A)
- APOBEC3B (apolipoprotein B mRNA editing enzyme catalytic subunit 3B)
- VEGFA (vascular endothelial growth factor A)
- SERPINA1 (serpin family A member 1)
- CA9 (carbonic anhydrase 9)
- CALM1 (calmodulin 1)
- CXCL8 (C-X-C motif chemokine ligand 8)
- HILPDA (hypoxia inducible lipid droplet associated)
- TPD52 (tumor protein D52)
- CCND2 (cyclin D2)
- CA12 (carbonic anhydrase 12)
- STC2 (stanniocalcin 2)

Set: BRD-A11706664_EI-332_ASC_24.0_h_10.0_um
